Gene list: HNF4A knockdown 96h MCF7
Species: Homo sapiens
Database: Enrichr library L1000 Kinase and GPCR Perturbations
Set type: genes differentially expressed after knockdown, knockout, mutation or overexpression of the named gene
Resource: https://clue.io/

Up-regulated or higher (300):
ABCB8, ACSBG2, ACTB, ACTG1, ACTR8, ACVR1B, ACVR2A, ADAM7, ADGRB3, AGFG2, AKAP8L, ALDOC, APBA1, APC2, APOL5, APPL1, ARFGAP1, ARMCX4, ARMH3, ARSD, ASCL3, ASH1L, ASIC3, ASMTL-AS1, ASTN2,
ATP5PF, ATXN2, ATXN3, AVPR1A, B9D1, B9D2, BAG5, BAZ2A, BET1L, BORCS8, BZW2, CABYR, CACNA1G, CAPN10, CARD14, CBLIF, CC2D1A, CCDC69, CCDC93, CDC14A, CDKL1, CEACAM5, CEP43, CERNA1, CFAP74,
CFTR, CHIA, CHKB, CHRNA6, CHRNB4, CIITA, CLBA1, CLCN6, CMKLR2, CNNM2, COQ8B, COX4I1, CRACDL, CRYBA4, CRYGC, CSTF2, CTDSP2, CTSK, CYP2A7P1, CYP2U1, DDX28, DENND6B, DNAH2, DNAL4, DNM1,
DOCK9, DOP1A, DOT1L, DPF3, EEA1, EEF1B2, EEF1G, EFCAB6, EIF5B, ELL, ENGASE, ENOX2, EPB41L5, EPN3, ESRRA, EXOC3, FAM182B, FANCF, FARP2, FEM1B, FFAR3, FGF12, FLJ20712, FMO6P, FOXJ2,
FTH1, FUBP3, FZD8, GARNL3, GCM1, GDAP1, GDF9, GGNBP2, GH2, GHSR, GNA12, GNAT1, GPATCH2, GRK4, H2AC4, H2BC3, H3-4, HES2, HEXA-AS1, HHLA2, HIF1AN, HLA-DMA, HLA-DRB6, HMGA2, HNRNPR,
HS3ST3B1, HUWE1, IFNA6, IFT27, INHA, INPP4A, INSL5, IQCK, KATNIP, KCNC2, KCNC4, KCNK15, KEAP1, KIAA0040, KIF25-AS1, KLHL25, KRT37, LATS1, LDHC, LINC01558, LMF1, LOC100505960, LRRN2, LZTS1, MAGEA8,
MAML3, MAP1A, MAPK8IP3, MARK2, MATN3, MED9, MFAP3L, MORC1, MOS, MSH3, MTM1, MTSS1, MTUS2, MYBPC3, MYO15A, MYO7B, MZF1, NBR1, NCOR2, NDUFAF5, NELFA, NKX2-8, NOP14-AS1, NPAP1, NPR2,
NR2C2, NR2E3, NRP2, OPN1SW, OR2J2, OR7C1, OR7E47P, OTOF, PABPC1, PAFAH1B2, PAK4, PCDHGA11, PDE12, PEX5, PHF8, PIDD1, PIGB, PIK3CD, PKD2L2, PKMYT1, PLA2G6, PLEKHA8P1, PLSCR2, PNLIPRP2, POLR1D,
POLR2A, PPARD, PPIAL4A, PPM1B, PPP4R2, PRMT2IP, PTCD1, QTMAN, RAB1A, RAB33B, RAB6A, RAD21L1, RAD52, RAVER2, REG1CP, RFPL3S, RGS9, RNF2, ROGDI, RPL29, RPL3, RPS15A, RPS20, RPS27A, RREB1,
S1PR2, SAFB, SART1, SBNO1, SCAND2P, SDHB, SENP5, SERPINI2, SF3A1, SF3B2, SH2D4A, SIGLEC8, SLC4A1AP, SLC6A2, SLC6A6, SMR3A, SNAPC3, SNTG2, SOX5, SPANXC, SPATA31F2P, SRC, SSUH2, STAT2, STK3,
STRN, SUGP1, TACR1, TAF4, TBCD, TBX1, TECTA, TEX14, TIGD6, TOR1B, TPM2, TPT1, TRAF3, TRBV10-2, TRIO, TRPC3, TRPV1, TSC1, TSNAXIP1, TSSK2, TTLL1, TUBA1C, TUSC2, TUT4, UBC,
UBE2M, UBE3A, UBE4A, UBQLN3, UNKL, UPF1, URB1, UTP3, VAC14, VPS11, VPS13B, VPS13D, XCR1, ZBTB33, ZBTB7A, ZCCHC10, ZNF10, ZNF137P, ZNF154, ZNF276, ZNF324, ZNF440, ZNF549, ZNF79, ZXDB

Down-regulated or lower (300):
A4GNT ACKR2 ADAM22 ADAM5 ADAMTS6 ADCY10 ADGRG3 AFF2 ALG5 ALX3 ANP32CP APBA3 ARHGEF11 ART1 ASIC2 ASPM ATAD5 B3GALT1 BABAM1 BLCAP BPESC1 BTD C1orf159 CACNB1 CACNG5
CAMK2A CAMKK2 CASS4 CCDC144A CCDC15 CCDC57 CCHCR1 CCKAR CD2AP CDC5L CDH9 CDKL5 CDKN2A-AS1 CEACAM3 CEP41 CHRNA2 CINP CLCNKB CLPX CNGB3 CNKSR2 CNTN5 COIL COL19A1 CRYBB2P1
CSNK1G1 CSPG5 CUBN CYB561D2 CYP20A1 DBR1 DCAF13 DCX DDR1-DT DGCR5 DIAPH2-AS1 DKFZP434A062 DLEU2 DLGAP2 DOC2B DR1 DRD3 DRD5 DSN1 EDA EFCAB11 EIF2B2 EIF2D EIF6 ELAC2
ELK4 ELOA2 ELP1 ENTPD5 ERG28 ERICH1 ETV3 F2RL3 FAM153A FAM186A FAM66D FRMD8 G6PC1 GABRA3 GABRQ GALR1 GJA8 GNAT3 GRIP2 GRM1 GSN-AS1 GTF3C3 GYPB H4C13 HFE
HLCS HOXB8 HOXD9 HRH3 HTR1F HTR3B HTR4 HTR6 IFNA10 IFNA16 IFNA4 IFNGR2 IL17A IL18RAP INE1 INTS1 INVS ITGB1 KALRN KCNAB3 KCNH1 KCNJ5 KIAA0087 KIF26B KIR2DL3
KIR2DS2 KIR3DL1 KLK3 KLRA1P KLRC3 KLRD1 KNL1 KRT36 KRT84 KRT85 KRTAP4-7 KYAT1 LDB2 LMAN1L LOC100130331 LOC100130741 LOC100131825 LOC100505870 LOC145678 LOC220077 LOC729799 LRIT1 LYPLA2P1 MAB21L4 MAGEC3
MAGOH2P MASP1 MBTPS2 MC2R MICU1 MLH3 MSTN MT1HL1 MTMR10 MTNR1A MYO3A NCKIPSD NCR1 NDUFS2 NEDD8 NLGN4Y NOS1 NPAT NPHP1 NQO2 NSUN7 NUDT13 NUP153 NUP54 NYX
OCM2 OPRM1 OR10J1 OR12D2 OR1A1 OR1D2 OR1E1 OR2J3 OR52A1 OR7A10 ORC5 P2RY4 PACC1 PCDHA2 PCDHB6 PDC PDE6G PDK2 PDLIM4 PHLDB1 PIK3C3 PIN1P1 PLAA PLAC4 POLR2I
POU6F1 POU6F2 PPIF PPM1F PPP1R3A PRDM5 PRDX2 PRKN PRO2964 PRODH2 PROP1 PRPF18 PRY PTPN1 PYCR1 RAB1B RAB3B RAD51B RBM7 RERGL RGR RGSL1 RHAG RINT1 RNF39
RORB RPA1 RPL18 RPS16 RPS3A RPS7 RPSA RS1 RTEL1 RUNX2 S100A5 SCN2B SHOX SHPK SIRPB1 SLC12A3 SLC1A7 SLC22A6 SLC22A8 SLC34A1 SLC39A9 SLC5A12 SLC5A2 SLC66A1 SLC9A3
SMIM2 SMO SNRNP27 SOX14 SPAM1 SPR SRR SSR2 SUMO2 SUMO4 SYN3 TAB2 TACSTD2 TCP10L3 TEC TESPA1 TEX264 TINF2 TMCO1 TMED1 TMEM39B TMUB2 TNFSF11 TOP3A TP53I11
TRD TRIM10 TRIM15 TRMO TRPC6 TSPAN9 TSPY1 TTC38 TTTY2 TUBA8 VPS16 WDTC1 YIPF4 YME1L1 ZDHHC17 ZIC4 ZKSCAN3 ZMYM6 ZNF221 ZNF225 ZNF235 ZNF280A ZNF442 ZNF460 ZNF771
